Organism: Homo sapiens
Source: Enrichr library LINCS L1000 Chem Pert
Set type: genes differentially expressed after treatment with a drug or compound
Resource: https://clue.io/

Up-regulated or higher (16):
A2M, AQP3, CD74, CHGB, CRLF1, EIF4G1, EMX2, FABP6, FUT1, H1-0, HLA-DRA, IGF1R, KIT, SYT1, TENT5A, TRIM2

Down-regulated or lower (25):
SLPI COXFA4 SFRP4 TMSB15A CCND2 POSTN TRAPPC3 ATF3 SLC25A13 PLA2G2A INSIG1 ANXA4 CCN2 CHRDL1 MARCKSL1 FHL1 TCF4 DUSP5 KCNK1 NT5DC2 ENPP1 AZGP1 ID4 TAGLN ADRB2

Set: LJP005 BT20 3H-ruxolitinib-3.33
